# LJP005 SKBR3 3H-dovitinib-10

Organism: Homo sapiens
Source: Enrichr library LINCS L1000 Chem Pert
Set type: genes differentially expressed after treatment with a drug or compound
Resource: https://clue.io/

Up-regulated or higher (99):
SYT1 ZFP36 CX3CL1 KLF4 PRG2 SULF1 IGFBP2 DUSP2 FBLN1 KCTD5 RELB EIF1 JUNB SLC34A2 TACC1 CD83 CTSE SFTPA2 IL32 SOD2 TNFAIP2 PDZK1IP1 PER1 BCL3 MAFF
JAM3 TRAF1 FBP1 SFTPB PLIN2 ATF3 IER3 FOSB ADH1B TNF PMAIP1 NFKB1 CCL20 NR4A1 TIPARP ABAT BIRC3 EEF1A2 TICAM1 SELE CXCL8 AREG TSC22D2 VCAM1 MARCHF3
PFKFB3 TCIM ZEB1 SFTPC COTL1 RIPK2 SLC2A6 JMJD6 TUBB2A NRGN TNFAIP6 HBEGF PER2 PTX3 BHLHE40 PTGER4 KLF10 PLAUR BTG3 ZDHHC11 ZC3H12A LDLR SPON1 ICAM1 EMX2
HSPB8 LMO3 NFKBIA CDKN1A TNFAIP3 EGR2 CXCL3 GDF15 CLC MYH11 RGCC XIST SIK1 BTG2 WIF1 NR4A2 PELI1 RAB11FIP1 EGR3 NR4A3 WT1 GCH1 SLC30A1 CCL2

Down-regulated or lower (70):
RNF13 ANXA3 CDKN2C TM4SF1 HDDC2 ADD3 HLA-DQA1 REEP5 KRT13 COL3A1 NUPR1 AKR1C1 KRT19 EIF1AY MME PEG10 KRT5 COCH TIMP3 CSTA KRT14 LAMB1 PHACTR2 UCP2 CBR3
TF DSC2 COL1A2 TFPI AKR1C2 CD59 ALDH1A3 OAT S100A2 XBP1 GABRP PERP RELN GPX3 KRT15 H2AC6 KRT4 DDIT4 LOX CEP15 HACD3 PSENEN SLC20A1 IFITM3 NEAT1
SERPINE2 AKR1C3 PAPSS2 PIK3R1 ASPH POLR2I NID2 IGFBP6 ATP6V1D CD24 ANXA1 SELENOP SNCA RPS4Y1 HLA-DPB1 GPI TSPAN4 DNAJB1 C2CD5 PROM1
